Gene list: bleomycin mus musculus gpl339 gds1492 chdir
Species: Mus musculus
Database: Enrichr library Drug Perturbations from GEO 2014
Study: GDS1492
Set type: genes differentially expressed after treatment with a drug or compound
Resource: http://www.ncbi.nlm.nih.gov/geo/

Up-regulated or higher (177):
Abca1, Actn1, Actr3, Akr1a1, Alox5ap, Anxa1, Anxa3, Arpc3, Atox1, Atp6ap2, Atp6v0c, BB794742, Bgn, C1qa, C1qb, C1qc, C4b, Cald1, Capza2, Ccl6, Ccl8, Ccl9, Ccn2, Ccng1, Cct3,
Cd52, Cd68, Cd74, Cdkn1a, Cebpd, Cfl1, Ckap4, Clec4n, Clec7a, Clu, Col1a1, Col1a2, Col3a1, Col4a1, Col4a2, Col5a2, Col6a2, Cotl1, Cox5a, Cox5b, Cox8a, Csf1r, Cstb, Ctsa, Ctsb,
Ctsc, Ctsd, Ctsh, Ctss, Ctsz, Cxcl12, Cyba, Dnpep, Dusp6, Eef1g, Eif4h, Eln, Emp1, Eno1b, Fau, Fbn1, Fcer1g, Fcgr2b, Fcgr3, Fn1, Fstl1, Fxyd5, Gapdh, Gdi2, Gm12481,
Gpnmb, Gpx1, Grn, H2-Ab1, H2-Eb1, H2-K1, H2-L, H2ac23, H2az1, Hexa, Hif1a, Hspa8, Icam1, Ifi27l2a, Ifi30, Ifit1, Irf7, Itgb2, Laptm5, Lcn2, Ldha, Lgals1, Lgals3, Lgals3bp, Lgmn,
Lilrb4a, Litaf, LOC100048117, LOC100503055, LOC100504949, Lox, Lpl, Lrg1, Ltbp2, Ly6c2, Ly86, Man2b1, Mfap4, Mmp12, Mmp14, Mmp2, Morf4l2, Mpeg1, Msrb1, Mt1, Mt2, Psap, Nme2, Npc2, Osmr,
Pfn1, Pgk1, Phlda3, Picalm, Pkm, Plac8, Pld3, Plin2, Pnp, Prdx1, Prelid1, Reg3g, Rnf149, Rpl35, Rps10, Rps13, Rps2, Rps27l, Rpsa, S100a11, S100a4, S100a6, S100a8, S100a9, Saa3,
Scarb1, Scgb3a1, Serpina3n, Serpine2, Serping1, Serpinh1, Spp1, Sh3bgrl3, Shisa5, Slc44a2, Socs3, Sparc, Tgfbi, Thbs1, Timp1, Timp2, Tmem176a, Tmem176b, Tmem37, Tmsb10, Tnc, Tpm4, Tubb5, Tyrobp, Vamp3,
Vdac2, Xbp1

Down-regulated or lower (360):
1200016E24RIK, 2610005L07Rik, AA717264, Abca3, Acly, Actb, Actc1, Acvrl1, Add3, Adgre5, Adipoq, Adipor2, Ager, Ahnak, Alas2, Alcam, Aldh1a1, Aldh1a7, Aldh2, Amotl2, Anp32a, Anxa5, Aox3, Aplp2, App,
Appl2, Aqp1, Por, Arhgef12, Arpc2, Atp1a1, Atp1b1, Atp2a2, Atp2a3, Atp8a1, AU021092, AV174022, AY036118, B2m, BC094435, Bmp6, Bnip3l, Bpifa1, Ca3, Ca4, Ca8, Cadm1, Calcrl, Calm2, Cat,
Cav1, Cav2, Cavin2, Cbr2, Ccni, Cd151, Cd24a, Cd47, Cd9, Cd93, Cdh5, Cdo1, Ces1d, Cfd, Chchd10, Chil3, Chil4, Chmp5, Cldn18, Cldn3, Cldn5, Clec14a, Clic4, Clk1, Clstn1,
Cmtm8, Cnbp, Cnn2, Crip2, Csde1, Csrp1, Ctdspl, Ctla2a, Ctla2b, Ctnnb1, Cxcl15, Cyb5a, Cyp2a5, Cyp2b10, Cyp2s1, Cyp4b1, Cyth3, Dbp, Dcn, Ddx3x, Ddx5, Ddx6, Dock9, Dram1, Dusp1,
Dynll2, E430024C06RIK, Ear12, Eef1a1, Egfl7, Ehd4, Eif4a1, Eif4a2, Elapor1, Elovl5, Emp2, Eng, Enpep, Epas1, Exosc7, Ezr, Fabp4, Fasn, Fermt2, Fgf1, Fgfr2, Fhl1, Fmo1, Fmo2, Fmo3,
Foxp1, Fth1, Ftl2-ps, Fus, Fxyd1, Gabarapl1, Gclc, Gimap4, Gm10335, Gm12191, Gm13430, Gm4076, Gm4354, Gm5526, Gng11, Gpx4, Gsn, Gsta3, Gstm1, Gstm2, Gucy1b1, H2-Q6, H3f3b, Hacd3, Hadh,
Hba-a2, Hbb-bs, Hc, Hmgb1, Hnrnpa3, Hnrnpdl, Hnrnph1, Hnrnpk, Hnrnpu, Hopx, Hpgd, Hsd11b1, Hsd17b11, Hsp90aa1, Hspe1, Icam2, Igfbp5, Igfbp6, Ighm, Igkv6-23, Iqgap1, Irx3, Itm2b, Jun, Jund,
Kat6a, Kdr, Kitl, Klf2, Klf5, Klf9, Krt4, Lamp3, Laptm4a, Ldhb, Lifr, Limch1, LOC100503721, Lpcat1, Lpin2, Ltbp4, Lyve1, Lyz1, Lyz2, Macf1, Malat1, Mat2a, Mb, Mgst1, Mid1ip1,
Mknk2, Morf4l1-ps1, Myh14, Myh9, Myl12a, Myl12b, Myl4, Myl7, Mylk, Myo1b, Nap1l1, Ndst1, Neat1, Nectin3, Nfib, Nherf2, Npnt, Nr1d2, Ear2, Nr4a1, Sf1, Ogn, Pabpc1, Pabpn1, Paip2,
Pcolce2, Pecam1, Pf4, Pgrmc1, Pisd-ps1, Plagl1, Plekhb1, Plpp1, Plpp3, Pltp, Pon1, Ppbp, Ppia, Ppp1r14c, Prdx6, Prelp, Prrc2a, Ptma, Ptms, Ptprb, Ptprf, Pttg1, Purb, Pmp22, Tns1,
Rabac1, Ramp2, Rdx, Rnase4, Rpl10, Rpl13, Rpl13a, Rpl17-ps9, Rpl21, Rpl23, Rpl23a, Rpl26, Rpl27a, Rpl3, Rpl31, Rpl31-ps17, Rpl34, Rpl37a, Rpl37rt, Rpl38, Rpl39-ps1, Rpl4, Rpl5, Rpl7, Rpl7a,
Rpl9, Rplp1, Rps12, Rps14, Rps15a, Rps16-ps2, Rps17, Rps21, Rps23, Rps24, Rps25, Rps27rt, Rps28, Rps29, Rps3a2, Rps4x, Rps5, Rps6-ps4, Rps7, Rps8, Rsrp1, Cd36, Scgb1a1, Scgb3a2, Sdc4,
Selenbp1, Selenof, Selenop, Septin4, Sftpa1, Sftpb, Sftpc, Sftpd, Slc12a2, Slc34a2, Slc7a10, Smad6, Snca, Socs2, Sod1, Sorl1, Sp1, Spint2, Spock2, Sptan1, Sptbn1, Sqstm1, Srsf5, Stard10, Sumo2,
Sypl1, Tef, Tek, Tent5c, Tgoln1, Thbd, Timp3, Tm4sf1, Tmbim6, Tmcc2, Tmem100, Tmem109, Tmem50b, Tmsb4x, Tmt1a, Tmt1a2, Tmt1a3, Tppp3, Tprg1l, Tpt1, Tsc22d1, Tspan13, Tspan2, Tspan7, Txnip,
Ubb-ps, Ube2s, Uqcrb, Vdac3, Vegfa, Wfdc2, Ybx1, Ywhab, Ywhaq, Ywhaz
